Organism: Homo sapiens
Source: CM4AI KOLF21J CRISPRi Gene Perturbation Atlas, Harmonizome

Up-regulated genes (230):
ACTL10, ADGB, ADGRG3, ALG10B, ALPK2, ALYREF, ARGFX, ARHGAP22, ARHGAP28, ARHGAP40, ARMH1, ATG4C, ATP1A2, B4GALNT2, BANF2, BICDL1, BPIFC, BSND, BSX, C11orf16, C1QL2, CAPN12, CARD18, CASP4, CATSPER3,
CCDC42, CCDC71, CD163, CD200R1, CDK3, CELA2A, CEP162, CFAP184, CFAP36, CHODL, CHRDL2, CIMIP4, CKM, CLEC18B, CLEC20A, CLEC2B, CLEC4E, CLEC5A, CLRN1, CNGB1, CNKSR3, COX6A2, COX8C, COXFA4L2, CPLX3,
CRIPT, CX3CR1, CYP3A43, CYTH4, DAO, DLX4, DNAJB13, ECE1, EDDM3A, EHF, ELOVL3, ERAP2, ERG, ERVFRD-1, ESPL1, FCMR, FGD4, FGFBP1, FNDC3A, FOXC2, FOXE3, FRAS1, FSIP1, FUT5, GABRD,
GC, GGT6, GIMAP4, GML, GOLGA6L4, GOLGA8K, GP1BB, GPR107, GPR85, GRAPL, GRIA3, GRIN2C, GRK1, GRXCR1, GSTT4, H4C12, HBD, HBG2, HCAR1, HHEX, HLA-F, HSPB7, HTR3B, ICAM5, IFT80,
IGF2, IQCF3, ITPKA, JPH1, KCNA5, KCNK3, KCNN4, KIAA0825, KLHDC1, KRT222, KYNU, LANCL3, LENG1, LHX5, LOC124909439, LORICRIN, LOXHD1, LRRC72, LRRK2, MS4A4E, MS4A6E, MTTP, MYH6, MYLK2, NACA2,
NCAPD3, NCF1, NLRP1, NOD2, NOS1AP, NPFFR1, NPIPB8, NPY2R, OAZ3, OR1L8, OR4D9, OR52K1, OR52N4, P2RX2, PAFAH2, PALMD, PAX4, PCDHB14, PCDHGA3, PCDHGA9, PCDHGB3, PCED1B, PDZRN3, PECAM1, PF4V1,
PGR, PHF20, PIEZO2, PLAAT4, PLET1, PMP2, POU2AF1, POU4F1, PRKAA1, PRRX1, PSKH2, PTPRU, RAB17, RAB6D, RANBP3L, RASAL1, REC114, RGS1, RHOJ, RNASE1, RNASE11, RND3, RNF139, RPS20, RPTOR,
RYR2, SAXO2, SDR9C7, SELENOM, SFRP1, SGPL1, SH2D1B, SLAMF1, SLC22A9, SLC2A14, SLC2A2, SLC4A7, SLC5A5, SLC5A9, SLC6A1, SLC6A17, SLK, SPDYC, SPMIP3, SPTBN1, SS18L1, SSC5D, SSPN, SULT1A4, SULT2A1,
SYTL2, SYTL3, TBC1D21, TBX1, TEKT3, TEX13B, TGM3, TMEM255A, TMEM45B, TMEM69, TNFRSF17, TNFRSF9, TNFSF10, TPPP3, TPSB2, TPSD1, TPTE, TSLIG3C, TSPAN19, TUBGCP2, ULBP1, UTS2B, VAV1, VPS26B, VTN,
VWA3A, ZACN, ZBTB24, ZIC2, ZSWIM8

Silenced gene: ZNF462
